Gene list: Hydroxyurea_SNU-1
Species: Homo sapiens
Database: Harmonizome dataset Tahoe Therapeutics Tahoe 100M Perturbation Atlas
Description: Hydroxyurea perturbation in SNU-1 cell line (Tahoe Therapeutics)
Set type: drug perturbation
Association: gene-drug perturbation associations by differential expression of gene following drug perturbation
Measurement: gene expression by RNA-seq

Increased expression (100):
- NFAT5 (nuclear factor of activated T cells 5)
- FLNB (filamin B)
- PDE4D (phosphodiesterase 4D)
- EGFR (epidermal growth factor receptor)
- PDE4B (phosphodiesterase 4B)
- GBE1 (1,4-alpha-glucan branching enzyme 1)
- HDAC9 (histone deacetylase 9)
- IMMP2L (inner mitochondrial membrane peptidase subunit 2)
- RBMS3 (RNA binding motif single stranded interacting protein 3)
- SOX6 (SRY-box transcription factor 6)
- CRIM1 (cysteine rich transmembrane BMP regulator 1)
- LPP (LIM domain containing preferred translocation partner in lipoma)
- BIRC6 (baculoviral IAP repeat containing 6)
- PICALM (phosphatidylinositol binding clathrin assembly protein)
- PYGB (glycogen phosphorylase B)
- ITGB1 (integrin subunit beta 1)
- B3GALT1 (beta-1,3-galactosyltransferase 1)
- EVI5 (ecotropic viral integration site 5)
- ADAM10 (ADAM metallopeptidase domain 10)
- TJP1 (tight junction protein 1)
- DSCAM (DS cell adhesion molecule)
- ZFAND3 (zinc finger AN1-type containing 3)
- ZEB1 (zinc finger E-box binding homeobox 1)
- DLG1 (discs large MAGUK scaffold protein 1)
- SETD5 (SET domain containing 5)
- NUP58 (nucleoporin 58)
- ZNF292 (zinc finger protein 292)
- RBPJ (recombination signal binding protein for immunoglobulin kappa J region)
- TXNRD1 (thioredoxin reductase 1)
- NBEA (neurobeachin)
- RPL5 (ribosomal protein L5)
- NCEH1 (neutral cholesterol ester hydrolase 1)
- SMYD3 (SET and MYND domain containing 3)
- ASCC3 (activating signal cointegrator 1 complex subunit 3)
- MED13L (mediator complex subunit 13L)
- CACNB4 (calcium voltage-gated channel auxiliary subunit beta 4)
- JMJD1C (jumonji domain containing 1C)
- NPAS2 (neuronal PAS domain protein 2)
- ENO2 (enolase 2)
- ANKRD17 (ankyrin repeat domain 17)
- RPS12 (ribosomal protein S12)
- HSPA9 (heat shock protein family A (Hsp70) member 9)
- PUM2 (pumilio RNA binding family member 2)
- DPYD (dihydropyrimidine dehydrogenase)
- SBF2 (SET binding factor 2)
- TGFBR3 (transforming growth factor beta receptor 3)
- ANKRD12 (ankyrin repeat domain 12)
- KDM4C (lysine demethylase 4C)
- RTN4 (reticulon 4)
- NGLY1 (N-glycanase 1)
- EZR (ezrin)
- MLLT10 (MLLT10 histone lysine methyltransferase DOT1L cofactor)
- TMEM41B (transmembrane protein 41B)
- AGAP1 (ArfGAP with GTPase domain, ankyrin repeat and PH domain 1)
- GLI2 (GLI family zinc finger 2)
- EML4 (EMAP like 4)
- NBEAL1 (neurobeachin like 1)
- TTC28 (tetratricopeptide repeat domain 28)
- PPP2R2A (protein phosphatase 2 regulatory subunit Balpha)
- PCBP2 (poly(rC) binding protein 2)
- SAMD4A (sterile alpha motif domain containing 4A)
- VMP1 (vacuole membrane protein 1)
- HMGA1 (high mobility group AT-hook 1)
- RPS2 (ribosomal protein S2)
- NF1 (neurofibromin 1)
- RUSC2 (RUN and SH3 domain containing 2)
- TMEM65 (transmembrane protein 65)
- CPED1 (cadherin like and PC-esterase domain containing 1)
- SPATS2L (spermatogenesis associated serine rich 2 like)
- KMT2E (lysine methyltransferase 2E (inactive))
- TBL1XR1 (TBL1X/Y related 1)
- VPS13A (vacuolar protein sorting 13 homolog A)
- ANXA1 (annexin A1)
- ATP1B3 (ATPase Na+/K+ transporting subunit beta 3)
- GSK3B (glycogen synthase kinase 3 beta)
- LUC7L3 (LUC7 like 3 pre-mRNA splicing factor)
- ZMYM2 (zinc finger MYM-type containing 2)
- RAB10 (RAB10, member RAS oncogene family)
- HERC4 (HECT and RLD domain containing E3 ubiquitin protein ligase 4)
- AKAP9 (A-kinase anchoring protein 9)
- CCND1 (cyclin D1)
- SEC31A (SEC31 homolog A, COPII component)
- PDGFC (platelet derived growth factor C)
- N4BP2L2 (NEDD4 binding protein 2 like 2)
- VPS13B (vacuolar protein sorting 13 homolog B)
- YAP1 (Yes1 associated transcriptional regulator)
- SHC1 (SHC adaptor protein 1)
- PRKRIP1 (PRKR interacting protein 1)
- BTAF1 (B-TFIID TATA-box binding protein associated factor 1)
- SFPQ (splicing factor proline and glutamine rich)
- CAMK1D (calcium/calmodulin dependent protein kinase ID)
- TBC1D22A (TBC1 domain family member 22A)
- PTPRG (protein tyrosine phosphatase receptor type G)
- RICTOR (RPTOR independent companion of MTOR complex 2)
- RPS8 (ribosomal protein S8)
- PSMD14 (proteasome 26S subunit, non-ATPase 14)
- MYCBP2 (MYC binding protein 2)
- NCKAP1 (NCK associated protein 1)
- NAMPT (nicotinamide phosphoribosyltransferase)
- IBTK (inhibitor of Bruton tyrosine kinase)

Decreased expression (100):
- HSPA5 (heat shock protein family A (Hsp70) member 5)
- HSP90B1 (heat shock protein 90 beta family member 1)
- AHNAK (AHNAK nucleoprotein)
- GAPDH (glyceraldehyde-3-phosphate dehydrogenase)
- TMSB4X (thymosin beta 4 X-linked)
- PTMA (prothymosin alpha)
- TPT1 (tumor protein, translationally-controlled 1)
- ACTG1 (actin gamma 1)
- RPL35A (ribosomal protein L35a)
- RPS19 (ribosomal protein S19)
- PKM (pyruvate kinase M1/2)
- CALM2 (calmodulin 2)
- EIF4A2 (eukaryotic translation initiation factor 4A2)
- RPLP1 (ribosomal protein lateral stalk subunit P1)
- CANX (calnexin)
- S100A6 (S100 calcium binding protein A6)
- NPM1 (nucleophosmin 1)
- HNRNPH1 (heterogeneous nuclear ribonucleoprotein H1)
- HDLBP (high density lipoprotein binding protein)
- HSP90AB1 (heat shock protein 90 alpha family class B member 1)
- HNRNPU (heterogeneous nuclear ribonucleoprotein U)
- SCD (stearoyl-CoA desaturase)
- TMSB10 (thymosin beta 10)
- HSPD1 (heat shock protein family D (Hsp60) member 1)
- TNFRSF11B (TNF receptor superfamily member 11b)
- MKI67 (marker of proliferation Ki-67)
- RRBP1 (ribosome binding protein 1)
- HSP90AA1 (heat shock protein 90 alpha family class A member 1)
- TAX1BP1 (Tax1 binding protein 1)
- NAP1L1 (nucleosome assembly protein 1 like 1)
- JUN (Jun proto-oncogene, AP-1 transcription factor subunit)
- RPS14 (ribosomal protein S14)
- IFI16 (interferon gamma inducible protein 16)
- NUCKS1 (nuclear casein kinase and cyclin dependent kinase substrate 1)
- RSL1D1 (ribosomal L1 domain containing 1)
- LOC112694756 (uncharaterized LOC112694756)
- STAT1 (signal transducer and activator of transcription 1)
- BTN3A3 (butyrophilin subfamily 3 member A3)
- CD55 (CD55 molecule (Cromer blood group))
- RAD21 (RAD21 cohesin complex component)
- HSPB1 (heat shock protein family B (small) member 1)
- PDIA6 (protein disulfide isomerase family A member 6)
- SF3B2 (splicing factor 3b subunit 2)
- B2M (beta-2-microglobulin)
- RPL34 (ribosomal protein L34)
- EEF2 (eukaryotic translation elongation factor 2)
- EIF2AK2 (eukaryotic translation initiation factor 2 alpha kinase 2)
- LOC102724023 (glutamine amidotransferase class 1 domain containing 3B)
- EIF1 (eukaryotic translation initiation factor 1)
- IFITM2 (interferon induced transmembrane protein 2)
- NOP58 (NOP58 ribonucleoprotein)
- IFI6 (interferon alpha inducible protein 6)
- HNRNPA2B1 (heterogeneous nuclear ribonucleoprotein A2/B1)
- ARF1 (ARF GTPase 1)
- LDHA (lactate dehydrogenase A)
- FTL (ferritin light chain)
- HMGB1 (high mobility group box 1)
- PJA2 (praja ring finger ubiquitin ligase 2)
- PGK1 (phosphoglycerate kinase 1)
- VIM (vimentin)
- IFITM3 (interferon induced transmembrane protein 3)
- TUBB (tubulin beta class I)
- PPDPF (pancreatic progenitor cell differentiation and proliferation factor)
- YWHAB (tyrosine 3-monooxygenase/tryptophan 5-monooxygenase activation protein beta)
- PTGES3 (prostaglandin E synthase 3)
- CTNNB1 (catenin beta 1)
- YBX1 (Y-box binding protein 1)
- TPM4 (tropomyosin 4)
- MYL6 (myosin light chain 6)
- RPS6 (ribosomal protein S6)
- RPL14 (ribosomal protein L14)
- CUL4B (cullin 4B)
- S100A4 (S100 calcium binding protein A4)
- SEC61G (SEC61 translocon subunit gamma)
- ABI1 (abl interactor 1)
- FN1 (fibronectin 1)
- HMGB2 (high mobility group box 2)
- RPL4 (ribosomal protein L4)
- IPO7 (importin 7)
- IQGAP1 (IQ motif containing GTPase activating protein 1)
- HNRNPA1 (heterogeneous nuclear ribonucleoprotein A1)
- MYL12B (myosin light chain 12B)
- PDIA3 (protein disulfide isomerase family A member 3)
- BPTF (bromodomain PHD finger transcription factor)
- MIS18BP1 (MIS18 binding protein 1)
- RPS11 (ribosomal protein S11)
- TOP2A (DNA topoisomerase II alpha)
- KPNB1 (karyopherin subunit beta 1)
- RPLP0 (ribosomal protein lateral stalk subunit P0)
- H3-3B (H3.3 histone B)
- RPS27A (ribosomal protein S27a)
- RPS24 (ribosomal protein S24)
- RPS4X (ribosomal protein S4 X-linked)
- DEK (DEK proto-oncogene)
- MDM2 (MDM2 proto-oncogene)
- HIBCH (3-hydroxyisobutyryl-CoA hydrolase)
- NAV2 (neuron navigator 2)
- ARFGEF2 (ARF guanine nucleotide exchange factor 2)
- BMP10 (bone morphogenetic protein 10)
- VDAC1 (voltage dependent anion channel 1)
